LJP006 MCF10A 3H-radicicol-0.12
Homo sapiens, Enrichr library LINCS L1000 Chem Pert

Set type: genes differentially expressed after treatment with a drug or compound
Resource: https://clue.io/

Up-regulated or higher (60):
AKR1B10 ALDH1A1 ALDH2 ALDOB ATF3 BAG3 BEX4 CADM1 CASP10 CASP7 CD14 CD69 CHI3L1 CHMP6 CLEC2B CLU COL5A1 COL5A2 CP CTSB DIO2 DNAJB1 DNAJB2 FCER1A FGFR3
GBP1 GBP2 HLA-DQA1 HMOX1 HP HSPA1A HSPA6 HSPB1 HSPH1 JUN KLK6 LCN2 LGALS4 LYN MAP7 MEIS1 MLLT11 MXRA5 NEAT1 OLFM4 P4HA2 PALLD PBX1 PCK1 PDZD8
PIR PPOX SELENOW SLC7A11 SPATS2L SPINK1 SPR TCF4 TCN1 TIMP3

Down-regulated or lower (71):
- ADAMTS1 (ADAM metallopeptidase with thrombospondin type 1 motif 1)
- ADRB2 (adrenoceptor beta 2)
- ALDH1A3 (aldehyde dehydrogenase 1 family member A3)
- AMIGO2 (adhesion molecule with Ig like domain 2)
- ANPEP (alanyl aminopeptidase, membrane)
- BHLHE40 (basic helix-loop-helix family member e40)
- BTG1 (BTG anti-proliferation factor 1)
- COCH (cochlin)
- CSGALNACT1 (chondroitin sulfate N-acetylgalactosaminyltransferase 1)
- CSTA (cystatin A)
- CYP1B1 (cytochrome P450 family 1 subfamily B member 1)
- DDIT4 (DNA damage inducible transcript 4)
- DUSP6 (dual specificity phosphatase 6)
- EGR1 (early growth response 1)
- EGR3 (early growth response 3)
- EMP1 (epithelial membrane protein 1)
- F3 (coagulation factor III, tissue factor)
- FKBP5 (FKBP prolyl isomerase 5)
- FOSL1 (FOS like 1, AP-1 transcription factor subunit)
- GADD45A (growth arrest and DNA damage inducible alpha)
- H1-0 (H1.0 linker histone)
- HES1 (hes family bHLH transcription factor 1)
- HEY1 (hes related family bHLH transcription factor with YRPW motif 1)
- HMGA2 (high mobility group AT-hook 2)
- IER2 (immediate early response 2)
- IER3 (immediate early response 3)
- IFITM3 (interferon induced transmembrane protein 3)
- IL1A (interleukin 1 alpha)
- IL6 (interleukin 6)
- ITGA5 (integrin subunit alpha 5)
- JADE2 (jade family PHD finger 2)
- JAG1 (jagged canonical Notch ligand 1)
- KDM4B (lysine demethylase 4B)
- KRT19 (keratin 19)
- LGALS3 (galectin 3)
- MAFF (MAF bZIP transcription factor F)
- MDK (midkine)
- MS4A1 (membrane spanning 4-domains A1)
- MSMB (microseminoprotein beta)
- MT1F (metallothionein 1F)
- MT1H (metallothionein 1H)
- MT1HL1 (metallothionein 1H like 1)
- MT1M (metallothionein 1M)
- MT1X (metallothionein 1X)
- MT2A (metallothionein 2A)
- MYC (MYC proto-oncogene, bHLH transcription factor)
- NEFH (neurofilament heavy chain)
- NFIL3 (nuclear factor, interleukin 3 regulated)
- NFKBIA (NFKB inhibitor alpha)
- NIBAN1 (niban apoptosis regulator 1)
- NR4A2 (nuclear receptor subfamily 4 group A member 2)
- NTS (neurotensin)
- OSBPL10 (oxysterol binding protein like 10)
- PDGFA (platelet derived growth factor subunit A)
- PHLDA2 (pleckstrin homology like domain family A member 2)
- SEMA4C (semaphorin 4C)
- SERPINE1 (serpin family E member 1)
- SERPINE2 (serpin family E member 2)
- SORL1 (sortilin related receptor 1)
- SOX11 (SRY-box transcription factor 11)
- SRPX (sushi repeat containing protein X-linked)
- STC2 (stanniocalcin 2)
- SYBU (syntabulin)
- TACSTD2 (tumor associated calcium signal transducer 2)
- TFPI2 (tissue factor pathway inhibitor 2)
- TGFBR3 (transforming growth factor beta receptor 3)
- TIPARP (TCDD inducible poly(ADP-ribose) polymerase)
- TNC (tenascin C)
- TNFAIP3 (TNF alpha induced protein 3)
- TSC22D3 (TSC22 domain family member 3)
- WEE1 (WEE1 G2 checkpoint kinase)
